Set: CPC006 SKMEL1 6H-narciclasine-10.0
Species: Homo sapiens
Database: Enrichr library LINCS L1000 Chem Pert
Set type: genes differentially expressed after treatment with a drug or compound
Resource: https://clue.io/

Up-regulated or higher (110):
- ABCA5 (ATP binding cassette subfamily A member 5)
- ADAMTS7 (ADAM metallopeptidase with thrombospondin type 1 motif 7)
- AIRIM (AFG2 interacting ribosome maturation factor)
- AKR1B1 (aldo-keto reductase family 1 member B)
- ALDOC (aldolase, fructose-bisphosphate C)
- AMDHD2 (amidohydrolase domain containing 2)
- ANGPTL2 (angiopoietin like 2)
- AP2S1 (adaptor related protein complex 2 subunit sigma 1)
- APOO (apolipoprotein O)
- AQP1 (aquaporin 1 (Colton blood group))
- ARHGAP28 (Rho GTPase activating protein 28)
- ARHGAP33 (Rho GTPase activating protein 33)
- ARHGAP35 (Rho GTPase activating protein 35)
- ARID5B (AT-rich interaction domain 5B)
- ARL6IP1 (ARL6 interacting reticulophagy regulator 1)
- ATP1A1 (ATPase Na+/K+ transporting subunit alpha 1)
- ATP1B2 (ATPase Na+/K+ transporting subunit beta 2)
- ATP2B1 (ATPase plasma membrane Ca2+ transporting 1)
- ATXN2L (ataxin 2 like)
- B3GNT1
- BATF (basic leucine zipper ATF-like transcription factor)
- BCLAF1 (BCL2 associated transcription factor 1)
- C11orf71 (chromosome 11 open reading frame 71)
- C1orf116 (chromosome 1 open reading frame 116)
- C1orf54 (chromosome 1 open reading frame 54)
- C2orf42 (chromosome 2 open reading frame 42)
- CACNG5 (calcium voltage-gated channel auxiliary subunit gamma 5)
- CALU (calumenin)
- CARMIL1 (capping protein regulator and myosin 1 linker 1)
- CCL25 (C-C motif chemokine ligand 25)
- CCND2 (cyclin D2)
- CCR9 (C-C motif chemokine receptor 9)
- CD3G (CD3 gamma subunit of T-cell receptor complex)
- CD4 (CD4 molecule)
- CD44 (CD44 molecule (IN blood group))
- CDC40 (cell division cycle 40)
- CDK13 (cyclin dependent kinase 13)
- CFTR (CF transmembrane conductance regulator)
- CISD1 (CDGSH iron sulfur domain 1)
- CLDN7 (claudin 7)
- COPZ2 (coat protein complex I subunit zeta 2)
- CUL5 (cullin 5)
- CYLD (CYLD lysine 63 deubiquitinase)
- DBH (dopamine beta-hydroxylase)
- DPYSL3 (dihydropyrimidinase like 3)
- DSG2 (desmoglein 2)
- DTNA (dystrobrevin alpha)
- DYRK2 (dual specificity tyrosine phosphorylation regulated kinase 2)
- E2F4 (E2F transcription factor 4)
- EGFR (epidermal growth factor receptor)
- EI24 (EI24 autophagy associated transmembrane protein)
- EN1 (engrailed homeobox 1)
- FAM149B1 (family with sequence similarity 149 member B1)
- FBXL12 (F-box and leucine rich repeat protein 12)
- FOXF1 (forkhead box F1)
- FZD3 (frizzled class receptor 3)
- GABRA4 (gamma-aminobutyric acid type A receptor subunit alpha4)
- GAPDH (glyceraldehyde-3-phosphate dehydrogenase)
- GARRE1 (granule associated Rac and RHOG effector 1)
- GGA2 (golgi associated, gamma adaptin ear containing, ARF binding protein 2)
- GINS2 (GINS complex subunit 2)
- GPR107 (G protein-coupled receptor 107)
- HAVCR1 (hepatitis A virus cellular receptor 1)
- HAX1 (HCLS1 associated protein X-1)
- HBB (hemoglobin subunit beta)
- HNF4G (hepatocyte nuclear factor 4 gamma)
- HNRNPAB (heterogeneous nuclear ribonucleoprotein A/B)
- HNRNPDL (heterogeneous nuclear ribonucleoprotein D like)
- HOMER2 (homer scaffold protein 2)
- HPRT1 (hypoxanthine phosphoribosyltransferase 1)
- INKA2 (inka box actin regulator 2)
- ITGB1 (integrin subunit beta 1)
- ITPR1 (inositol 1,4,5-trisphosphate receptor type 1)
- KIF5C (kinesin family member 5C)
- KLK13 (kallikrein related peptidase 13)
- LAP3 (leucine aminopeptidase 3)
- LILRB3 (leukocyte immunoglobulin like receptor B3)
- NABP1 (nucleic acid binding protein 1)
- NFIB (nuclear factor I B)
- NOS3 (nitric oxide synthase 3)
- NOX4 (NADPH oxidase 4)
- NUSAP1 (nucleolar and spindle associated protein 1)
- ODR4 (odr-4 GPCR localization factor homolog)
- P4HA2 (prolyl 4-hydroxylase subunit alpha 2)
- PHKB (phosphorylase kinase regulatory subunit beta)
- PWP1 (PWP1 homolog, endonuclein)
- RAD50 (RAD50 double strand break repair protein)
- RASA1 (RAS p21 protein activator 1)
- REG1CP (regenerating family member 1 gamma, pseudogene)
- SH3BP5 (SH3 domain binding protein 5)
- SMC1A (structural maintenance of chromosomes 1A)
- SORBS3 (sorbin and SH3 domain containing 3)
- SOX4 (SRY-box transcription factor 4)
- SPAG7 (sperm associated antigen 7)
- SPEN (spen family transcriptional repressor)
- SQOR (sulfide quinone oxidoreductase)
- STK38 (serine/threonine kinase 38)
- SYK (spleen associated tyrosine kinase)
- SZRD1 (SUZ RNA binding domain containing 1)
- TAF1A (TATA-box binding protein associated factor, RNA polymerase I subunit A)
- TBC1D1 (TBC1 domain family member 1)
- TLCD3A (TLC domain containing 3A)
- TM4SF1 (transmembrane 4 L six family member 1)
- TRAK2 (trafficking kinesin protein 2)
- UBE2C (ubiquitin conjugating enzyme E2 C)
- UBQLN2 (ubiquilin 2)
- UTP14A (UTP14A small subunit processome component)
- VAPB (VAMP associated protein B and C)
- WASHC3 (WASH complex subunit 3)
- ZNF586 (zinc finger protein 586)

Down-regulated or lower (79):
- ASGR2 (asialoglycoprotein receptor 2)
- ABCB6 (ATP binding cassette subfamily B member 6 (LAN blood group))
- DOK4 (docking protein 4)
- TIMM9 (translocase of inner mitochondrial membrane 9)
- DOCK6 (dedicator of cytokinesis 6)
- TOP2A (DNA topoisomerase II alpha)
- PRB1 (proline rich protein BstNI subfamily 1)
- CD27 (CD27 molecule)
- APOC4 (apolipoprotein C4)
- TEDC2 (tubulin epsilon and delta complex 2)
- COPB2 (coat protein complex I subunit beta 2)
- METRN (meteorin, glial cell differentiation regulator)
- CPSF1 (cleavage and polyadenylation specific factor 1)
- CD68 (CD68 molecule)
- FAM174B (family with sequence similarity 174 member B)
- ISG20 (interferon stimulated exonuclease gene 20)
- PTBP2 (polypyrimidine tract binding protein 2)
- FBXO38 (F-box protein 38)
- DDX19A (DEAD-box helicase 19A)
- ASAP3 (ArfGAP with SH3 domain, ankyrin repeat and PH domain 3)
- RBM15B (RNA binding motif protein 15B)
- CCHCR1 (coiled-coil alpha-helical rod protein 1)
- AFF1 (ALF transcription elongation factor 1)
- ZSCAN2 (zinc finger and SCAN domain containing 2)
- CTNNA1 (catenin alpha 1)
- SGF29 (SAGA complex associated factor 29)
- CLDN18 (claudin 18)
- DNAJC12 (DnaJ heat shock protein family (Hsp40) member C12)
- SDHAF3 (succinate dehydrogenase complex assembly factor 3)
- DICER1 (dicer 1, ribonuclease III)
- HNF4A (hepatocyte nuclear factor 4 alpha)
- OGT (O-linked N-acetylglucosamine (GlcNAc) transferase)
- IFT122 (intraflagellar transport 122)
- CLXN (calaxin)
- LPAR2 (lysophosphatidic acid receptor 2)
- STK10 (serine/threonine kinase 10)
- ADCY9 (adenylate cyclase 9)
- SBSPON (somatomedin B and thrombospondin type 1 domain containing)
- KDELR2 (KDEL endoplasmic reticulum protein retention receptor 2)
- GFRA3 (GDNF family receptor alpha 3)
- ERG (ETS transcription factor ERG)
- PLS1 (plastin 1)
- TCF7 (transcription factor 7)
- ASB4 (ankyrin repeat and SOCS box containing 4)
- CFAP68 (cilia and flagella associated protein 68)
- LYRM1 (LYR motif containing 1)
- AAK1 (AP2 associated kinase 1)
- CRB1 (crumbs cell polarity complex component 1)
- ZSCAN18 (zinc finger and SCAN domain containing 18)
- DEXI (Dexi homolog)
- DIP2A (DIP2 acetate--CoA ligase A)
- COL8A1 (collagen type VIII alpha 1 chain)
- FAM234B (family with sequence similarity 234 member B)
- DNAH3 (dynein axonemal heavy chain 3)
- COL4A3 (collagen type IV alpha 3 chain)
- GJB5 (gap junction protein beta 5)
- PCLAF (PCNA clamp associated factor)
- GPAA1 (glycosylphosphatidylinositol anchor attachment 1)
- BCAT2 (branched chain amino acid transaminase 2)
- DHRS2 (dehydrogenase/reductase 2)
- ATP9A (ATPase phospholipid transporting 9A)
- KDSR (3-ketodihydrosphingosine reductase)
- CIB2 (calcium and integrin binding family member 2)
- TIMM22 (translocase of inner mitochondrial membrane 22)
- ATP13A1 (ATPase 13A1)
- ARMH3 (armadillo like helical domain containing 3)
- CETN3 (centrin 3)
- PRPF18 (pre-mRNA processing factor 18)
- AJAP1 (adherens junctions associated protein 1)
- AAGAB (alpha and gamma adaptin binding protein)
- ID4 (inhibitor of DNA binding 4)
- H2BC8 (H2B clustered histone 8)
- GABRR2 (gamma-aminobutyric acid type A receptor subunit rho2)
- EPOR (erythropoietin receptor)
- CUL4B (cullin 4B)
- RPL39L (ribosomal protein L39 like)
- CHKA (choline kinase alpha)
- BAX (BCL2 associated X, apoptosis regulator)
- FAM182B (family with sequence similarity 182 member B)
